Gene set: 4EGI-1_Panc 03.27
Species: Homo sapiens
Database: Harmonizome dataset Tahoe Therapeutics Tahoe 100M Perturbation Atlas
Description: 4EGI-1 perturbation in Panc 03.27 cell line (Tahoe Therapeutics)
Set type: drug perturbation
Association: gene-drug perturbation associations by differential expression of gene following drug perturbation
Measurement: gene expression by RNA-seq

Increased expression (100):
ACTG1, ITGA2, LMO7, LAMB3, LAMC2, ZSWIM6, SQSTM1, INTS6, HSP90AB1, EGFR, TPT1, GULP1, MACF1, EEF2, ABTB2, SVIL, HIVEP2, DSPP, AGAP1, SAMD4A, MYO5B, SMAD3, HDAC9, GOLGB1, HERC4,
DCBLD2, INPP4B, LPP, PATJ, RPS8, ADAMTS9, PABPC1, TJP1, THSD4, SYT14, KRT8, RPS12, IMMP2L, PLSCR1, BACE2, CD44, VEGFA, PDLIM5, HSPA8, FMNL2, HSP90AA1, HMGA2, MYO1E, ZBTB20, RPS3,
RAB7A, NAV2, FN1, N4BP2L2, AHNAK2, AKAP12, SPTAN1, ARHGEF28, DOCK9, ARHGAP5, SLC35F3, RACK1, ITGA3, EIF3A, AKAP13, BACH2, IGF2BP2, GBE1, ZHX2, BMAL2, EEF1A1, RPL37A, MUC16, MUC4, SOX4,
RAD51B, BRD2, KLF6, TRAPPC9, RPS17, SEPTIN9, NR3C1, EIF1, KRT18, KLF5, RASAL2, DOCK1, VPS13B, SIK3, RPS2, TBC1D8, BPTF, BCAR3, EXT1, SMYD3, VMP1, FNIP1, MAST4, RPL31, PLEC

Decreased expression (100):
GAPDH, PTMA, GPRC5A, TMSB10, ERO1A, HSPA5, TSC22D2, TOP2A, HSP90B1, ANLN, DLG1, KRT19, FAM3C, NUCKS1, SMC4, TMEM123, LDHA, NDRG1, NPEPPS, UGCG, LY6E, S100A6, PGK1, DDIT4, FOSL1,
NAMPT, EPS8, RLF, HIF1A, DIAPH3, MKI67, KDM3A, ITGB1, TRA2A, RBPJ, RBM39, OGA, GOLGA4, CD2AP, P4HA1, TFG, HMGB2, UBA6, ECT2, XPO1, TM4SF1, WDR45B, TPI1, LOC112694756, PDIA3,
ARL6IP1, TMSB4X, PTBP3, NFIB, CENPF, S100A10, MT2A, RPLP1, WSB1, MAP3K2, CALR, RTN4, CAV1, RBM25, RAD21, EPCAM, ARHGAP29, PKM, FCHSD2, TXNIP, DEK, CANX, MIS18BP1, RNF19A, PLAT,
COXFA4L3, EHF, SEPTIN7, BIRC3, PTPN14, UBE2H, LMAN1, KPNB1, H3-3B, USP3, VAPA, RAB6A, RIOK3, TOP1, SETD5, EMP1, PDCD10, IFITM3, NT5C2, YBX3, ANXA2, ADM, P4HB, PDE8A, FNDC3B
